# CPC005 VCAP 6H-bvt 948-10.0

Organism: Homo sapiens
Source: Enrichr library LINCS L1000 Chem Pert
Set type: genes differentially expressed after treatment with a drug or compound
Resource: https://clue.io/

Up-regulated or higher (38):
AK2, ANKRA2, ARID1A, ARID5B, ARL4C, ATXN2L, AURKA, BAG4, BLNK, BLOC1S1, C11orf71, CACNG4, CACNG5, CDC45, CDO1, CLN8, EIF4E2, EXT1, GYPA, HESX1, HNF4G, HNRNPA3, HOMER2, IL16, IPO9,
JPT2, KBTBD11, NOTCH1, PNKP, PRCP, PTK2B, PWP1, SCYL3, SORBS3, SOX11, SYK, TNK2, XBP1

Down-regulated or lower (23):
- CACNA1G (calcium voltage-gated channel subunit alpha1 G)
- MAGOHB (mago homolog B, exon junction complex subunit)
- MIIP (migration and invasion inhibitory protein)
- ABCG1 (ATP binding cassette subfamily G member 1)
- COPB2 (coat protein complex I subunit beta 2)
- REEP5 (receptor accessory protein 5)
- TMEM109 (transmembrane protein 109)
- ATP2A3 (ATPase sarcoplasmic/endoplasmic reticulum Ca2+ transporting 3)
- SMNDC1 (survival motor neuron domain containing 1)
- INPP5D (inositol polyphosphate-5-phosphatase D)
- CAPG (capping actin protein, gelsolin like)
- LYRM1 (LYR motif containing 1)
- DHRS2 (dehydrogenase/reductase 2)
- CSGALNACT2 (chondroitin sulfate N-acetylgalactosaminyltransferase 2)
- IMPDH1 (inosine monophosphate dehydrogenase 1)
- MLLT11 (MLLT11 transcription factor 7 cofactor)
- GGA2 (golgi associated, gamma adaptin ear containing, ARF binding protein 2)
- CALCRL (calcitonin receptor like receptor)
- SLCO5A1 (solute carrier organic anion transporter family member 5A1)
- ATP2C1 (ATPase secretory pathway Ca2+ transporting 1)
- FBRS (fibrosin)
- B4GALT7 (beta-1,4-galactosyltransferase 7)
- ATP2B3 (ATPase plasma membrane Ca2+ transporting 3)
